Organism: Homo sapiens
Source: Harmonizome dataset Tahoe Therapeutics Tahoe 100M Perturbation Atlas
Set type: drug perturbation
Association: gene-drug perturbation associations by differential expression of gene following drug perturbation
Measurement: gene expression by RNA-seq

Increased expression (100):
- HSP90B1 (heat shock protein 90 beta family member 1)
- FAT1 (FAT atypical cadherin 1)
- LDHA (lactate dehydrogenase A)
- HSPA5 (heat shock protein family A (Hsp70) member 5)
- CALR (calreticulin)
- CEMIP (cell migration inducing hyaluronidase 1)
- PABPC1 (poly(A) binding protein cytoplasmic 1)
- NDRG1 (N-myc downstream regulated 1)
- HSP90AB1 (heat shock protein 90 alpha family class B member 1)
- AGAP1 (ArfGAP with GTPase domain, ankyrin repeat and PH domain 1)
- MBNL2 (muscleblind like splicing regulator 2)
- PDIA4 (protein disulfide isomerase family A member 4)
- FAM13A (family with sequence similarity 13 member A)
- MGAT5 (alpha-1,6-mannosylglycoprotein 6-beta-N-acetylglucosaminyltransferase)
- PKM (pyruvate kinase M1/2)
- P4HA1 (prolyl 4-hydroxylase subunit alpha 1)
- P4HB (prolyl 4-hydroxylase subunit beta)
- CANX (calnexin)
- ENO1 (enolase 1)
- CCNY (cyclin Y)
- EZR (ezrin)
- PTEN (phosphatase and tensin homolog)
- PHLDA1 (pleckstrin homology like domain family A member 1)
- GPRC5A (G protein-coupled receptor class C group 5 member A)
- ASPH (aspartate beta-hydroxylase)
- FNDC3B (fibronectin type III domain containing 3B)
- FTH1 (ferritin heavy chain 1)
- NPM1 (nucleophosmin 1)
- LRBA (LPS responsive beige-like anchor protein)
- PRELID2 (PRELI domain containing 2)
- MLEC (malectin)
- EEF2 (eukaryotic translation elongation factor 2)
- TTC3 (tetratricopeptide repeat domain 3)
- MUC6 (mucin 6, oligomeric mucus/gel-forming (gene/pseudogene))
- DSPP (dentin sialophosphoprotein)
- KDM4C (lysine demethylase 4C)
- SEL1L (SEL1L adaptor subunit of SYVN1 ubiquitin ligase)
- PCBP2 (poly(rC) binding protein 2)
- GMDS (GDP-mannose 4,6-dehydratase)
- PDIA3 (protein disulfide isomerase family A member 3)
- MED13L (mediator complex subunit 13L)
- ATXN1 (ataxin 1)
- FHIP1A (FHF complex subunit HOOK interacting protein 1A)
- GBE1 (1,4-alpha-glucan branching enzyme 1)
- FLNB (filamin B)
- CEMIP2 (cell migration inducing hyaluronidase 2)
- ZSWIM6 (zinc finger SWIM-type containing 6)
- ANXA1 (annexin A1)
- TPM3 (tropomyosin 3)
- ITGA6 (integrin subunit alpha 6)
- HUWE1 (HECT, UBA and WWE domain containing E3 ubiquitin protein ligase 1)
- MYH9 (myosin heavy chain 9)
- TXNIP (thioredoxin interacting protein)
- RPS18 (ribosomal protein S18)
- NEBL (nebulette)
- MBNL1 (muscleblind like splicing regulator 1)
- ESYT2 (extended synaptotagmin 2)
- ERRFI1 (ERBB receptor feedback inhibitor 1)
- GFPT1 (glutamine--fructose-6-phosphate transaminase 1)
- GPHN (gephyrin)
- TNFRSF10B (TNF receptor superfamily member 10b)
- ZFAND3 (zinc finger AN1-type containing 3)
- SLC2A1 (solute carrier family 2 member 1)
- AKAP13 (A-kinase anchoring protein 13)
- AFF1 (ALF transcription elongation factor 1)
- DNAJC5 (DnaJ heat shock protein family (Hsp40) member C5)
- VEGFA (vascular endothelial growth factor A)
- HSPA9 (heat shock protein family A (Hsp70) member 9)
- TMTC2 (transmembrane O-mannosyltransferase targeting cadherins 2)
- HYOU1 (hypoxia up-regulated 1)
- NBAS (NBAS subunit of NRZ tethering complex)
- SPTBN1 (spectrin beta, non-erythrocytic 1)
- UBA6 (ubiquitin like modifier activating enzyme 6)
- CDK19 (cyclin dependent kinase 19)
- BIRC6 (baculoviral IAP repeat containing 6)
- ANXA11 (annexin A11)
- RPL3 (ribosomal protein L3)
- DNAJC3 (DnaJ heat shock protein family (Hsp40) member C3)
- RBPJ (recombination signal binding protein for immunoglobulin kappa J region)
- HERPUD1 (homocysteine inducible ER protein with ubiquitin like domain 1)
- ANK3 (ankyrin 3)
- CD46 (CD46 molecule)
- MYO5B (myosin VB)
- SUCO (SUN domain containing ossification factor)
- EEF1A1 (eukaryotic translation elongation factor 1 alpha 1)
- TPD52 (tumor protein D52)
- PGK1 (phosphoglycerate kinase 1)
- LRCH1 (leucine rich repeats and calponin homology domain containing 1)
- APLP2 (amyloid beta precursor like protein 2)
- PLEC (plectin)
- NRXN3 (neurexin 3)
- CDC42BPA (CDC42 binding protein kinase alpha)
- FRYL (FRY like transcription coactivator)
- RAPGEF2 (Rap guanine nucleotide exchange factor 2)
- USP34 (ubiquitin specific peptidase 34)
- LCOR (ligand dependent nuclear receptor corepressor)
- PDIA6 (protein disulfide isomerase family A member 6)
- LGR4 (leucine rich repeat containing G protein-coupled receptor 4)
- TRIM2 (tripartite motif containing 2)
- LOC112694756 (uncharaterized LOC112694756)

Decreased expression (100):
- PTMA (prothymosin alpha)
- TPT1 (tumor protein, translationally-controlled 1)
- ATP1B1 (ATPase Na+/K+ transporting subunit beta 1)
- TMSB10 (thymosin beta 10)
- CD55 (CD55 molecule (Cromer blood group))
- GAPDH (glyceraldehyde-3-phosphate dehydrogenase)
- NPSR1 (neuropeptide S receptor 1)
- RPS6 (ribosomal protein S6)
- ACTG1 (actin gamma 1)
- RPL34 (ribosomal protein L34)
- RPL35A (ribosomal protein L35a)
- RPS8 (ribosomal protein S8)
- RPLP1 (ribosomal protein lateral stalk subunit P1)
- ONECUT3 (one cut homeobox 3)
- S100A6 (S100 calcium binding protein A6)
- RPS21 (ribosomal protein S21)
- RPL9 (ribosomal protein L9)
- RPS24 (ribosomal protein S24)
- LOC102724023 (glutamine amidotransferase class 1 domain containing 3B)
- IER3 (immediate early response 3)
- MYO1E (myosin IE)
- S100A10 (S100 calcium binding protein A10)
- S100A9 (S100 calcium binding protein A9)
- TFF1 (trefoil factor 1)
- RPS19 (ribosomal protein S19)
- VCL (vinculin)
- RPLP0 (ribosomal protein lateral stalk subunit P0)
- EPCAM (epithelial cell adhesion molecule)
- RPS27A (ribosomal protein S27a)
- HMGB1 (high mobility group box 1)
- RPL26 (ribosomal protein L26)
- H1-0 (H1.0 linker histone)
- LAMA4 (laminin subunit alpha 4)
- RPLP2 (ribosomal protein lateral stalk subunit P2)
- RPS23 (ribosomal protein S23)
- SOX4 (SRY-box transcription factor 4)
- RPL8 (ribosomal protein L8)
- AREG (amphiregulin)
- RPL12 (ribosomal protein L12)
- MYL12A (myosin light chain 12A)
- RPL38 (ribosomal protein L38)
- MYL12B (myosin light chain 12B)
- ANTXR2 (ANTXR cell adhesion molecule 2)
- GCC2 (GRIP and coiled-coil domain containing 2)
- RPS13 (ribosomal protein S13)
- EIF1 (eukaryotic translation initiation factor 1)
- RPL19 (ribosomal protein L19)
- RPL36A (ribosomal protein L36a)
- RPL37A (ribosomal protein L37a)
- CEACAM5 (CEA cell adhesion molecule 5)
- GNAS (GNAS complex locus)
- DEK (DEK proto-oncogene)
- RPS29 (ribosomal protein S29)
- KRT18 (keratin 18)
- IRF2BP2 (interferon regulatory factor 2 binding protein 2)
- CALM2 (calmodulin 2)
- RPL23 (ribosomal protein L23)
- BTG1 (BTG anti-proliferation factor 1)
- PRSS3 (serine protease 3)
- LMNA (lamin A/C)
- B4GALNT3 (beta-1,4-N-acetyl-galactosaminyltransferase 3)
- RPS14 (ribosomal protein S14)
- RPL32 (ribosomal protein L32)
- KLK10 (kallikrein related peptidase 10)
- RPS15 (ribosomal protein S15)
- RPS11 (ribosomal protein S11)
- HSP90AA1 (heat shock protein 90 alpha family class A member 1)
- RPL11 (ribosomal protein L11)
- ISG15 (ISG15 ubiquitin like modifier)
- ZBTB7A (zinc finger and BTB domain containing 7A)
- LRRFIP1 (LRR binding FLII interacting protein 1)
- RPL37 (ribosomal protein L37)
- RSL1D1 (ribosomal L1 domain containing 1)
- RPL7A (ribosomal protein L7a)
- H3-3B (H3.3 histone B)
- YWHAB (tyrosine 3-monooxygenase/tryptophan 5-monooxygenase activation protein beta)
- ZFP36L2 (ZFP36 like 2 zinc finger CCCH-type)
- ALCAM (activated leukocyte cell adhesion molecule)
- RAB10 (RAB10, member RAS oncogene family)
- CSTB (cystatin B)
- SERPINB1 (serpin family B member 1)
- ARL6IP1 (ARL6 interacting reticulophagy regulator 1)
- ZC3HAV1 (zinc finger CCCH-type containing, antiviral 1)
- TUBB4B (tubulin beta 4B class IVb)
- KLF5 (KLF transcription factor 5)
- UQCRQ (ubiquinol-cytochrome c reductase complex III subunit VII)
- UQCRB (ubiquinol-cytochrome c reductase binding protein)
- CBX3 (chromobox 3)
- TAX1BP1 (Tax1 binding protein 1)
- EIF5B (eukaryotic translation initiation factor 5B)
- CCNI (cyclin I)
- HNRNPAB (heterogeneous nuclear ribonucleoprotein A/B)
- EPS8 (EGFR pathway substrate 8, signaling adaptor)
- CALM1 (calmodulin 1)
- RBM25 (RNA binding motif protein 25)
- FTL (ferritin light chain)
- TAF1D (TATA-box binding protein associated factor, RNA polymerase I subunit D)
- B2M (beta-2-microglobulin)
- ETS2 (ETS proto-oncogene 2, transcription factor)
- RPL5 (ribosomal protein L5)

Gene list: Sivelestat (sodium tetrahydrate)_LS 180
Sivelestat (sodium tetrahydrate) perturbation in LS 180 cell line (Tahoe Therapeutics)
